Organism: Homo sapiens
Source: Enrichr library LINCS L1000 Chem Pert
Set type: genes differentially expressed after treatment with a drug or compound
Resource: https://clue.io/

Up-regulated or higher (34):
- SORBS3 (sorbin and SH3 domain containing 3)
- MSMO1 (methylsterol monooxygenase 1)
- GSTA1 (glutathione S-transferase alpha 1)
- MMP7 (matrix metallopeptidase 7)
- ALDOB (aldolase, fructose-bisphosphate B)
- SLC12A7 (solute carrier family 12 member 7)
- MLLT11 (MLLT11 transcription factor 7 cofactor)
- ARMCX2 (armadillo repeat containing X-linked 2)
- AQP1 (aquaporin 1 (Colton blood group))
- CD24 (CD24 molecule)
- XIST (X inactive specific transcript)
- PTN (pleiotrophin)
- TIPARP (TCDD inducible poly(ADP-ribose) polymerase)
- GADD45B (growth arrest and DNA damage inducible beta)
- INSIG1 (insulin induced gene 1)
- S100A2 (S100 calcium binding protein A2)
- SEL1L3 (SEL1L family member 3)
- KDELR3 (KDEL endoplasmic reticulum protein retention receptor 3)
- LTF (lactotransferrin)
- SFN (stratifin)
- HMGCS1 (3-hydroxy-3-methylglutaryl-CoA synthase 1)
- PROM1 (prominin 1)
- PDZK1 (PDZ domain containing 1)
- CLDN10 (claudin 10)
- FAM30A (family with sequence similarity 30 member A)
- BHLHE40 (basic helix-loop-helix family member e40)
- SH3TC1 (SH3 domain and tetratricopeptide repeats 1)
- TNS1 (tensin 1)
- SLC4A4 (solute carrier family 4 member 4)
- CHN2 (chimerin 2)
- TGM2 (transglutaminase 2)
- EMP3 (epithelial membrane protein 3 (MAM blood group))
- CCND1 (cyclin D1)
- FLNA (filamin A)

Down-regulated or lower (51):
EGFL6, GSTZ1, FXYD3, SPARC, GARRE1, CHIC2, IFNGR1, SCGB1D2, CLCA2, KYNU, FGF13, ARID5B, DSP, BTG1, AKR1C1, TIMP3, FCGR1BP, GRB7, GABRE, BASP1, GPNMB, DSC2, CEMIP, SELENOP, EPAS1,
CSTA, HES1, SCGB2A2, TFPI, ACKR3, FBLN2, CDC42, FOS, DDX3Y, LOC100272216, DUSP1, ADRB2, RPS4Y1, DSC3, CAB39, ID2, SPTSSA, LYST, NR2F6, AKR1C2, EIF1AY, CD36, CADM1, YWHAE, KDM5D,
KLK5

Set: LJP005 SKBR3 3H-enzastaurin-10
